CATG00000079799.1-ASO_C0008586_03-DEGs
Homo sapiens, Enrichr library FANTOM6 lncRNA KD DEGs

Set type: genes differentially expressed after knockdown, knockout, mutation or overexpression of the named gene
Resource: https://fantom.gsc.riken.jp/6/

Down-regulated or lower (9):
PVT1, VWA8, TNS2, MLLT10, LINC-PINT, PTBP2, ZNF75D, SMG1P1, SLC16A1-AS1
